BRD-K78126613_-666_MCF7_6.0_h_10.0_um
Homo sapiens, Harmonizome dataset LINCS L1000 CMAP Signatures of Differentially Expressed Genes for Small Molecules

Set type: small molecule perturbation
Association: gene-small molecule associations by differential expression of gene following small molecule perturbation
Measurement: gene expression by L1000 assay

Increased expression (105):
- 1060P11.3
- ABHD4 (abhydrolase domain containing 4, N-acyl phospholipase B)
- ACKR3 (atypical chemokine receptor 3)
- ADM (adrenomedullin)
- AKR1C1 (aldo-keto reductase family 1 member C1)
- AKR1C2 (aldo-keto reductase family 1 member C2)
- AREG (amphiregulin)
- ATF3 (activating transcription factor 3)
- AZGP1 (alpha-2-glycoprotein 1, zinc-binding)
- BACE2 (beta-secretase 2)
- BHLHE40 (basic helix-loop-helix family member e40)
- BTG2 (BTG anti-proliferation factor 2)
- CADM1 (cell adhesion molecule 1)
- CAV1 (caveolin 1)
- CD163 (CD163 molecule)
- CD44 (CD44 molecule (IN blood group))
- CD9 (CD9 molecule)
- CDC42EP3 (CDC42 effector protein 3)
- CDKN1A (cyclin dependent kinase inhibitor 1A)
- CHI3L1 (chitinase 3 like 1)
- CYP1A1 (cytochrome P450 family 1 subfamily A member 1)
- DDIT3 (DNA damage inducible transcript 3)
- DDIT4 (DNA damage inducible transcript 4)
- DEPP1 (DEPP autophagy regulator 1)
- DKK3 (dickkopf Wnt signaling pathway inhibitor 3)
- DUSP4 (dual specificity phosphatase 4)
- DUSP5 (dual specificity phosphatase 5)
- DUSP6 (dual specificity phosphatase 6)
- EGR1 (early growth response 1)
- EPAS1 (endothelial PAS domain protein 1)
- EPS8 (EGFR pathway substrate 8, signaling adaptor)
- F11R (F11 receptor)
- FCMR (Fc mu receptor)
- FOSL1 (FOS like 1, AP-1 transcription factor subunit)
- FOSL2 (FOS like 2, AP-1 transcription factor subunit)
- FOXO1 (forkhead box O1)
- FTH1 (ferritin heavy chain 1)
- GADD45A (growth arrest and DNA damage inducible alpha)
- GADD45B (growth arrest and DNA damage inducible beta)
- GDF15 (growth differentiation factor 15)
- GEM (GTP binding protein overexpressed in skeletal muscle)
- GPNMB (glycoprotein nmb)
- GPX2 (glutathione peroxidase 2)
- H1-2 (H1.2 linker histone, cluster member)
- H2BC5 (H2B clustered histone 5)
- HBEGF (heparin binding EGF like growth factor)
- HERPUD1 (homocysteine inducible ER protein with ubiquitin like domain 1)
- HES1 (hes family bHLH transcription factor 1)
- HLA-DPA1 (major histocompatibility complex, class II, DP alpha 1)
- HLA-DQA1 (major histocompatibility complex, class II, DQ alpha 1)
- HMOX1 (heme oxygenase 1)
- HSPA6 (heat shock protein family A (Hsp70) member 6)
- HTATIP2 (HIV-1 Tat interactive protein 2)
- ID1 (inhibitor of DNA binding 1)
- ID2 (inhibitor of DNA binding 2)
- IGFBP2 (insulin like growth factor binding protein 2)
- IGFBP5 (insulin like growth factor binding protein 5)
- INSIG1 (insulin induced gene 1)
- IPO13 (importin 13)
- IRS2 (insulin receptor substrate 2)
- JUN (Jun proto-oncogene, AP-1 transcription factor subunit)
- KLHL24 (kelch like family member 24)
- LIF (LIF interleukin 6 family cytokine)
- MAFF (MAF bZIP transcription factor F)
- MAOA (monoamine oxidase A)
- MAP1B (microtubule associated protein 1B)
- MDK (midkine)
- MMP7 (matrix metallopeptidase 7)
- MYC (MYC proto-oncogene, bHLH transcription factor)
- NAMPT (nicotinamide phosphoribosyltransferase)
- NIT1 (nitrilase 1)
- NR4A1 (nuclear receptor subfamily 4 group A member 1)
- NR4A3 (nuclear receptor subfamily 4 group A member 3)
- PHLDA1 (pleckstrin homology like domain family A member 1)
- PIK3IP1 (phosphoinositide-3-kinase interacting protein 1)
- PLA2G2A (phospholipase A2 group IIA)
- PLIN2 (perilipin 2)
- POLD4 (DNA polymerase delta 4, accessory subunit)
- RAB20 (RAB20, member RAS oncogene family)
- RAP1GAP (RAP1 GTPase activating protein)
- RCBTB2 (RCC1 and BTB domain containing protein 2)
- RGCC (regulator of cell cycle)
- RHOB (ras homolog family member B)
- RNASE1 (ribonuclease A family member 1, pancreatic)
- RND3 (Rho family GTPase 3)
- SERPINA3 (serpin family A member 3)
- SESN1 (sestrin 1)
- SMAD3 (SMAD family member 3)
- SNAI2 (snail family transcriptional repressor 2)
- TBX3 (T-box transcription factor 3)
- TCF7 (transcription factor 7)
- THBD (thrombomodulin)
- THBS2 (thrombospondin 2)
- TIMP1 (TIMP metallopeptidase inhibitor 1)
- TIPARP (TCDD inducible poly(ADP-ribose) polymerase)
- TMEM158 (transmembrane protein 158)
- TNFRSF21 (TNF receptor superfamily member 21)
- TRAF5 (TNF receptor associated factor 5)
- TRIB1 (tribbles pseudokinase 1)
- TRIM2 (tripartite motif containing 2)
- UCHL1 (ubiquitin C-terminal hydrolase L1)
- VEGFA (vascular endothelial growth factor A)
- WDR45 (WD repeat domain 45)
- ZFP36 (ZFP36 zinc finger CCCH-type)
- ZHX2 (zinc fingers and homeoboxes 2)

Decreased expression (39):
- NFIB (nuclear factor I B)
- MARCKS (myristoylated alanine rich protein kinase C substrate)
- PITX1 (paired like homeodomain 1)
- CAST (calpastatin)
- BMI1 (BMI1 proto-oncogene, polycomb ring finger)
- ZNF185 (zinc finger protein 185 with LIM domain)
- KBTBD11 (kelch repeat and BTB domain containing 11)
- SET (SET nuclear proto-oncogene)
- B3GNT1
- CRISP3 (cysteine rich secretory protein 3)
- SLC27A2 (solute carrier family 27 member 2)
- TYRP1 (tyrosinase related protein 1)
- CRYBG1 (crystallin beta-gamma domain containing 1)
- TSPYL4 (TSPY like 4)
- AKAP7 (A-kinase anchoring protein 7)
- S100A7 (S100 calcium binding protein A7)
- CTSG (cathepsin G)
- SPRR2B (small proline rich protein 2B)
- DDX3Y (DEAD-box helicase 3 Y-linked)
- CLINT1 (clathrin interactor 1)
- PPBP (pro-platelet basic protein)
- CDC25A (cell division cycle 25A)
- PDZK1 (PDZ domain containing 1)
- HLTF (helicase like transcription factor)
- SPINK2 (serine peptidase inhibitor Kazal type 2)
- COL3A1 (collagen type III alpha 1 chain)
- CCNE2 (cyclin E2)
- HPGD (15-hydroxyprostaglandin dehydrogenase)
- SPINK5 (serine peptidase inhibitor Kazal type 5)
- KRT6A (keratin 6A)
- PSPH (phosphoserine phosphatase)
- PI3 (peptidase inhibitor 3)
- EIF1AY (eukaryotic translation initiation factor 1A Y-linked)
- PPP2R5E (protein phosphatase 2 regulatory subunit B'epsilon)
- SERPINB3 (serpin family B member 3)
- CALM1 (calmodulin 1)
- CCNA2 (cyclin A2)
- BCHE (butyrylcholinesterase)
- RPS4Y1 (ribosomal protein S4 Y-linked 1)
